Organism: Mus musculus (genes given as human orthologs)
Source: ChEA3 benchmark signatures
Content: genes that go down after a single transcription factor is knocked out, knocked down or overexpressed (GEO study)

Genes (262):
PLPP5, P2RX1, MYO7A, TAC4, HIP1R, GMPPB, SEMA6D, PDLIM2, PRXL2C, RB1, TTLL1, ZAP70, CXCR5, SLC25A20, GADD45B, PPP1R9B, ACOT13, HNF1B, VCL, BHLHA15, GAS2, LY6D, LRRN3, RELT, HK1,
GRN, SLC29A3, QSOX1, PPP2R5B, RASSF4, ST14, RAB37, TLR9, IRF2BP2, PON3, SEMA7A, PLA2G2F, ST7L, SPN, MALAT1, ID2, IKZF3, LMO2, RASSF2, SMIM3, TRIB3, ARMCX2, SP140, SLC14A1, GPT2,
SLPI, CALHM2, THEMIS2, PADI2, CTSD, ADCY7, NLRP10, MFSD11, SLC33A1, SYNDIG1L, LGALS3BP, IL1R2, ATP6V0A1, RILPL2, AGPAT2, PRKCH, CYTH4, ARHGEF12, TCF7, RAB27A, ACSS2, GLMP, SCN2B, HTRA2, CD79B,
MFSD12, TWF2, GRB7, VEGFA, GLIPR2, SEMA4A, SOAT1, TUBB3, ELOVL7, SLC44A4, FADS1, ARRDC2, ZCCHC18, SH3BP1, VAT1L, DOK1, TLCD1, SNAP29, TNFAIP3, GPR137B, CNP, LSS, ATG9A, NFAT5, PRKCD,
ACOX1, IL2RA, SLC17A9, IFITM3, ZCCHC24, CEACAM1, PGF, HID1, MAGED1, SYNE3, ABCB6, TREM1, SLC48A1, ZCWPW1, TPH1, CSRNP1, NCF4, RNY1, TNFRSF13C, ALOX5AP, DTX2, INF2, IQSEC1, BCL11A, MMP13,
LAT2, FDFT1, PLXNA1, TREML2, SEC24D, PIP5K1C, INPP1, UBE2L6, SLCO4A1, PTPN22, ORAI2, NMRK1, XBP1, TIFAB, SSC5D, DDIT4, FUCA2, CYBB, SERPINB9, ATP2A3, PLXND1, DYRK4, KMO, FHL3, SELENOM,
CNR2, LIMK1, SYT11, ALG14, ECH1, SLC45A4, PMVK, SEMA3G, FADS2, LCK, BHLHE40, SLA, HES1, HMOX1, IL5RA, POLD4, CMC2, PITPNC1, GOLM1, TMEM147, DDC, LSP1, NFKBIE, CST7, IFIH1,
UNC119, INSIG1, GRK5, RHBDF2, JAK2, IRF8, PTPN6, KDELR3, PTGIR, RAPGEFL1, ENG, CD300LF, ADAP1, FBXL20, SPIB, SLC15A3, ANGPTL4, RGS14, PCYT1A, TMEM63B, SUOX, TGM1, LACTB, TBX19, RALGPS2,
CAMKK1, NRARP, LCP2, NT5DC2, TPCN1, DCLRE1A, CD55, SLC6A9, RTL5, DHX58, UNC93B1, RILPL1, SFXN4, MINDY1, ACOX3, CDC25B, MVD, PPP1R16B, NCF1, PCYT1B, B3GALT5, ARFGAP3, SLC52A3, TMEM63A, ISG20,
FGD2, GRB10, ADSS1, PTGS1, PRDM1, NOXRED1, LDLRAP1, GABARAPL1, NIPAL3, PRRG4, DNAJB4, SMPD1, AICDA, ZRANB3, TMEM86A, CASP6, VAMP8, IFI30, XDH, HEPACAM2, SLC66A1, GDPD1, TMEM120B, STON1, POGLUT2,
ELL2, JUND, GNA15, MC1R, LAX1, SLC44A1, CISH, CFP, TPD52, STX2, PIP5K1B, LITAF

Experiment: GFI1B OE MOUSE GSE33709 CREEDSID GENE 772 DOWN
